CPC007 PC3 24H-BRD-A47816767-10.0
Homo sapiens, Enrichr library LINCS L1000 Chem Pert

Set type: genes differentially expressed after treatment with a drug or compound
Resource: https://clue.io/

Up-regulated or higher (91):
AP2S1, TBXA2R, ALDH3A1, TLCD3A, HIGD1B, AKT1, FBXL12, NPAS1, APEH, NPEPL1, CYP2R1, CERS4, PLCE1, CILP, APBB1, PSIP1, SMNDC1, ARHGAP28, RPA1, AMDHD2, ADH5, GRN, REEP4, SYTL2, COL1A1,
SNCA, ITSN1, HNRNPAB, BCR, HCG4B, NOX5, UBE2C, AASS, TAF4, PSMB8, CMAS, APOC4, CASQ1, CEP72, PKP3, ATXN2L, LAMA1, RAP1GAP, NOX4, RENBP, TRAPPC3, NEMP1, CCL18, AKR1B1, NUDT21,
ASGR2, AQP1, KIF2C, ATP2B1, ANKRD17, NR3C1, CARMIL1, BRCA2, CPD, DRD1, KIF5C, CAPN10, VWA7, STIMATE, ATP11A, BAP1, FLJ42627, CAPZA2, NFATC3, GHR, PKLR, CDKN2D, GOLGA1, RREB1, ABCA4,
PAX4, SPAG7, UBQLN2, ACTG1, CXCL9, DIPK2B, APOE, NPAS2, ARHGAP35, AZGP1P1, ESD, CALU, TBC1D1, CACNG5, ABHD2, FAIM

Down-regulated or lower (83):
ABHD17A, ACAT1, ACTN2, ADGRB3, ANKRD36BP2, AQP5, ARFIP1, ARHGDIB, ARMH3, ASB1, ATP6V1D, BABAM2, BHLHE40, BLOC1S1, BNIP3L, BTN3A1, C2CD2, CANT1, CCL22, CD320, CD7, CD86, CDH6, CDK7, CFLAR,
CHIC2, CNIH1, COG7, CUX2, DAXX, DCLK2, DHRS2, DICER1, DNAI1, DOCK6, DPF2, DPP6, DTNA, EIF4A1, ELAVL1, FBN1, FBXO11, FBXO9, FLNB, FOXA2, GAS7, GGA1, GNA12, GNAO1, GNPDA1,
GPATCH3, HAVCR1, HELZ, HIF1AN, HMBS, HROB, HSPH1, IL6ST, KDSR, LPGAT1, LSR, MAPKAPK2, MELK, NIPSNAP2, NR0B1, NR0B2, NRAS, OPLAH, OXCT1, P4HA2, PSME2, RECK, RPN1, RUVBL1, SINHCAF,
STAT5B, TCEA2, TFDP1, TMEM242, TRIB1, UBE3C, ZNF787, ZNHIT3
